BRD-K34495954_-666_MCF7_6.0_h_10.0_um
Homo sapiens, Harmonizome dataset LINCS L1000 CMAP Signatures of Differentially Expressed Genes for Small Molecules

Set type: small molecule perturbation
Association: gene-small molecule associations by differential expression of gene following small molecule perturbation
Measurement: gene expression by L1000 assay

Increased expression (35):
AQP3, ARNT2, ATF3, BLNK, CA2, CASP1, CAV1, CAV2, CD40, CDC25B, CES1, CLCA4, COL4A5, CSTA, DPM3, EMP1, EXT1, FGFR2, FOXF1, GALNT6, MANSC1, MDFIC, P3H2, PTPRK, S100A8,
SHC1, SLC39A8, SLCO3A1, SPARC, SYNM, TBC1D9, TFAP2A, TMSB15A, TRIM2, WLS

Decreased expression (19):
MYB HSPA8 PEG3 DLK1 MFAP5 MATN2 RPS11 TIMM9 FBXL12 CDH11 C6orf62 CYP4B1 PSPH TSPAN8 BEX1 POLG2 AP1S2 CEMIP 1060P11.3
